Organism: Homo sapiens
Source: Harmonizome dataset Tahoe Therapeutics Tahoe 100M Perturbation Atlas
Set type: drug perturbation
Association: gene-drug perturbation associations by differential expression of gene following drug perturbation
Measurement: gene expression by RNA-seq

Increased expression (100):
- ABTB2 (ankyrin repeat and BTB domain containing 2)
- INTS6 (integrator complex subunit 6)
- SMAD3 (SMAD family member 3)
- HIVEP2 (HIVEP zinc finger 2)
- ZSWIM6 (zinc finger SWIM-type containing 6)
- TRIO (trio Rho guanine nucleotide exchange factor)
- FNDC3B (fibronectin type III domain containing 3B)
- DCBLD2 (discoidin, CUB and LCCL domain containing 2)
- MACF1 (microtubule actin crosslinking factor 1)
- NAV2 (neuron navigator 2)
- LPP (LIM domain containing preferred translocation partner in lipoma)
- MYO5B (myosin VB)
- AFDN (afadin, adherens junction formation factor)
- ARHGAP26 (Rho GTPase activating protein 26)
- SVIL (supervillin)
- SAMD4A (sterile alpha motif domain containing 4A)
- TJP1 (tight junction protein 1)
- SIPA1L1 (signal induced proliferation associated 1 like 1)
- AGAP1 (ArfGAP with GTPase domain, ankyrin repeat and PH domain 1)
- VEGFA (vascular endothelial growth factor A)
- MAP4K4 (mitogen-activated protein kinase kinase kinase kinase 4)
- RNF213 (ring finger protein 213)
- ETS1 (ETS proto-oncogene 1, transcription factor)
- MYH9 (myosin heavy chain 9)
- LMO7 (LIM domain 7)
- CD44 (CD44 molecule (IN blood group))
- RUNX1 (RUNX family transcription factor 1)
- AKAP13 (A-kinase anchoring protein 13)
- SEPTIN9 (septin 9)
- PLEC (plectin)
- CTNNA1 (catenin alpha 1)
- IGF2BP2 (insulin like growth factor 2 mRNA binding protein 2)
- GBE1 (1,4-alpha-glucan branching enzyme 1)
- APLP2 (amyloid beta precursor like protein 2)
- UBE2E2 (ubiquitin conjugating enzyme E2 E2)
- BACE2 (beta-secretase 2)
- FMNL2 (formin like 2)
- HSPA8 (heat shock protein family A (Hsp70) member 8)
- PPARD (peroxisome proliferator activated receptor delta)
- CTBP2 (C-terminal binding protein 2)
- SPTBN1 (spectrin beta, non-erythrocytic 1)
- TBL1XR1 (TBL1X/Y related 1)
- JARID2 (jumonji and AT-rich interaction domain containing 2)
- BCAR3 (BCAR3 adaptor protein, NSP family member)
- IMMP2L (inner mitochondrial membrane peptidase subunit 2)
- SHB (SH2 domain containing adaptor protein B)
- NRIP1 (nuclear receptor interacting protein 1)
- SPTAN1 (spectrin alpha, non-erythrocytic 1)
- EXT1 (exostosin glycosyltransferase 1)
- HSP90AB1 (heat shock protein 90 alpha family class B member 1)
- FHIT (fragile histidine triad diadenosine triphosphatase)
- POTEF (POTE ankyrin domain family member F)
- NEDD4L (NEDD4 like E3 ubiquitin protein ligase)
- MYO1E (myosin IE)
- CTNND1 (catenin delta 1)
- EEF1A1 (eukaryotic translation elongation factor 1 alpha 1)
- CAPRIN2 (caprin family member 2)
- VMP1 (vacuole membrane protein 1)
- FAM3C (FAM3 metabolism regulating signaling molecule C)
- GRB10 (growth factor receptor bound protein 10)
- HNRNPA1 (heterogeneous nuclear ribonucleoprotein A1)
- TBC1D8 (TBC1 domain family member 8)
- ADAMTS9 (ADAM metallopeptidase with thrombospondin type 1 motif 9)
- DIAPH1 (diaphanous related formin 1)
- HNRNPA2B1 (heterogeneous nuclear ribonucleoprotein A2/B1)
- HDAC9 (histone deacetylase 9)
- ANO6 (anoctamin 6)
- FLNA (filamin A)
- PPP6R3 (protein phosphatase 6 regulatory subunit 3)
- EIF4A2 (eukaryotic translation initiation factor 4A2)
- DSPP (dentin sialophosphoprotein)
- PTK2 (protein tyrosine kinase 2)
- LAMC2 (laminin subunit gamma 2)
- RAD51B (RAD51 paralog B)
- DUSP10 (dual specificity phosphatase 10)
- RASAL2 (RAS protein activator like 2)
- DYNC1H1 (dynein cytoplasmic 1 heavy chain 1)
- ETV6 (ETS variant transcription factor 6)
- MAML2 (mastermind like transcriptional coactivator 2)
- NR3C1 (nuclear receptor subfamily 3 group C member 1)
- PRELID2 (PRELI domain containing 2)
- SHANK2 (SH3 and multiple ankyrin repeat domains 2)
- KIAA1671 (KIAA1671)
- TUFT1 (tuftelin 1)
- SLC35F3 (solute carrier family 35 member F3)
- MAST4 (microtubule associated serine/threonine kinase family member 4)
- MGAT5 (alpha-1,6-mannosylglycoprotein 6-beta-N-acetylglucosaminyltransferase)
- ASAP2 (ArfGAP with SH3 domain, ankyrin repeat and PH domain 2)
- SMOC1 (SPARC related modular calcium binding 1)
- WWTR1 (WW domain containing transcription regulator 1)
- MYO6 (myosin VI)
- PCLO (piccolo presynaptic cytomatrix protein)
- DST (dystonin)
- TGM2 (transglutaminase 2)
- ITGA3 (integrin subunit alpha 3)
- PICALM (phosphatidylinositol binding clathrin assembly protein)
- SLC12A2 (solute carrier family 12 member 2)
- HNRNPH1 (heterogeneous nuclear ribonucleoprotein H1)
- CRIM1 (cysteine rich transmembrane BMP regulator 1)
- KLF12 (KLF transcription factor 12)

Decreased expression (100):
GAPDH, PTMA, TPT1, TMSB10, PABPC1, B2M, F3, ANLN, EIF1, HMGA1, KRT17, KRT19, HSPA5, TOP2A, S100A6, PLAT, TM4SF1, NPEPPS, MKI67, FUT8, RPL35A, EPS8, MUC4, GOLGA4, HLA-A,
TPI1, RIOK3, LY6E, ARL6IP1, TMSB4X, TMEM123, C6orf132, RPS13, EMP1, HLA-E, PGK1, IGFBP3, HSP90B1, HLA-B, DLG1, NUCKS1, FTH1, ATP1B1, SMC4, CD55, FTL, SERPINB1, RACK1, WFDC2, RPS8,
RPS19, RPS3, CANX, EPCAM, RPS24, ARPC2, CAV1, CALR, PRRC2C, RPL34, KPNB1, H3-3B, GPRC5A, DPYD, MIS18BP1, LOC102724023, RPLP1, CD2AP, RPS6, IFITM1, ARID4B, RPS29, RPL36A, RPL12, PIK3C2A,
RPS27A, CD63, TPM4, GCC2, ZFP36L1, TAF1D, UGCG, MINDY2, COPB1, SLC38A1, DIAPH3, NAMPT, IFITM3, MT2A, RAD21, WSB1, RPS14, TNFSF10, RPL31, RPLP0, GNAS, HIF1A, PPDPF, MYL12B, WDR45B

Gene list: Salicylic acid_Panc 03.27
Salicylic acid perturbation in Panc 03.27 cell line (Tahoe Therapeutics)
